Organism: Homo sapiens
Source: Enrichr library LINCS L1000 Chem Pert
Set type: genes differentially expressed after treatment with a drug or compound
Resource: https://clue.io/

Up-regulated or higher (75):
- DISC1 (DISC1 scaffold protein)
- DHTKD1 (dehydrogenase E1 and transketolase domain containing 1)
- GGA2 (golgi associated, gamma adaptin ear containing, ARF binding protein 2)
- PHKG2 (phosphorylase kinase catalytic subunit gamma 2)
- REG1CP (regenerating family member 1 gamma, pseudogene)
- CLPX (caseinolytic mitochondrial matrix peptidase chaperone subunit X)
- PDIA5 (protein disulfide isomerase family A member 5)
- DLGAP1 (DLG associated protein 1)
- CEP170 (centrosomal protein 170)
- FRMPD4 (FERM and PDZ domain containing 4)
- DICER1 (dicer 1, ribonuclease III)
- EDA (ectodysplasin A)
- HNRNPH2 (heterogeneous nuclear ribonucleoprotein H2)
- JPT2 (Jupiter microtubule associated homolog 2)
- MEAK7 (MTOR associated protein MEAK7)
- GYPA (glycophorin A (MNS blood group))
- ZNF586 (zinc finger protein 586)
- ASGR2 (asialoglycoprotein receptor 2)
- CLCN7 (Cl-/H+ antiporter 7)
- CDH6 (cadherin 6)
- HNF4G (hepatocyte nuclear factor 4 gamma)
- CDC14B (cell division cycle 14B)
- CDH2 (cadherin 2)
- CLEC4M (C-type lectin domain family 4 member M)
- BATF (basic leucine zipper ATF-like transcription factor)
- MELK (maternal embryonic leucine zipper kinase)
- RPL39L (ribosomal protein L39 like)
- EDEM1 (ER degradation enhancing alpha-mannosidase like protein 1)
- DGCR11 (DiGeorge syndrome critical region gene 11)
- GNB5 (G protein subunit beta 5)
- GID8 (GID complex subunit 8 homolog)
- TM2D3 (TM2 domain containing 3)
- LARP1 (La ribonucleoprotein 1, translational regulator)
- CA12 (carbonic anhydrase 12)
- COPZ2 (coat protein complex I subunit zeta 2)
- PRSS1 (serine protease 1)
- NOTCH1 (notch receptor 1)
- HLA-DOA (major histocompatibility complex, class II, DO alpha)
- CBFA2T2 (CBFA2/RUNX1 partner transcriptional co-repressor 2)
- IGHM (immunoglobulin heavy constant mu)
- KDM6A (lysine demethylase 6A)
- NAXD (NAD(P)HX dehydratase)
- AK2 (adenylate kinase 2)
- ARHGAP28 (Rho GTPase activating protein 28)
- NCKAP1 (NCK associated protein 1)
- DOCK9 (dedicator of cytokinesis 9)
- GMNN (geminin DNA replication inhibitor)
- ESR1 (estrogen receptor 1)
- DYRK1B (dual specificity tyrosine phosphorylation regulated kinase 1B)
- DUSP5 (dual specificity phosphatase 5)
- CR2 (complement C3d receptor 2)
- DSG2 (desmoglein 2)
- DLGAP4 (DLG associated protein 4)
- HOMER2 (homer scaffold protein 2)
- TAOK1 (TAO kinase 1)
- C5 (complement C5)
- CHRDL1 (chordin like 1)
- NUP93 (nucleoporin 93)
- DNAJC9 (DnaJ heat shock protein family (Hsp40) member C9)
- B4GALT7 (beta-1,4-galactosyltransferase 7)
- ICOS (inducible T cell costimulator)
- PRB1 (proline rich protein BstNI subfamily 1)
- TOX (thymocyte selection associated high mobility group box)
- CACYBP (calcyclin binding protein)
- GBE1 (1,4-alpha-glucan branching enzyme 1)
- EP400 (E1A binding protein p400)
- CAPN9 (calpain 9)
- HSPH1 (heat shock protein family H (Hsp110) member 1)
- C1orf56 (chromosome 1 open reading frame 56)
- CD40 (CD40 molecule)
- HGF (hepatocyte growth factor)
- TEX41 (testis expressed 41)
- CDK2 (cyclin dependent kinase 2)
- CRISP1 (cysteine rich secretory protein 1)
- CYP2A7 (cytochrome P450 family 2 subfamily A member 7)

Down-regulated or lower (49):
TRAPPC3 KEAP1 SYNRG ZNF83 PTPRC NMT1 DDX4 WSB2 PMP22 BABAM2 ARHGAP26 MX2 CDC25B WNT7A ZSWIM1 ZXDC TARBP1 RAB11FIP2 ANO10 NPBWR2 KAZN SLC2A6 ZXDB ADRA1A DPP3
CLEC2B ITGA2B XPNPEP2 ICAM2 ZWINT EID1 ZNF821 CHN2 CLIP1 RASA1 FKBP14 CA4 PDLIM4 KIAA0753 HYOU1 ALDH18A1 INHBE EIF3M RARB CAD KCNJ12 PHC1 WASHC3 TNIP1

Gene list: CPC006 A673 6H-hki-272-10.0
